Gene set: Nmd scores sirna known screen, PMC5896957 (Table1)
Species: Homo sapiens
Database: Enrichr library Table Mining of CRISPR Studies
Study: PMC5896957
Set type: hits from tables of published CRISPR screens

Genes (20):
- UPF1 (UPF1 RNA helicase and ATPase)
- SMG9 (SMG9 nonsense mediated mRNA decay factor)
- SMG8 (SMG8 nonsense mediated mRNA decay factor)
- SMG5 (SMG5 nonsense mediated mRNA decay factor)
- RNPS1 (RNA binding protein with serine rich domain 1)
- PNRC2 (proline rich nuclear receptor coactivator 2)
- CWC22 (CWC22 spliceosome associated protein)
- ACIN1 (apoptotic chromatin condensation inducer 1)
- MAGOH (mago homolog, exon junction complex subunit)
- CASC3 (CASC3 exon junction complex subunit)
- NBAS (NBAS subunit of NRZ tethering complex)
- SMG1 (SMG1 nonsense mediated mRNA decay associated PI3K related kinase)
- SMG7 (SMG7 nonsense mediated mRNA decay factor)
- UPF3B (UPF3B regulator of nonsense mediated mRNA decay)
- EIF4A3 (eukaryotic translation initiation factor 4A3)
- RBM8A (RNA binding motif protein 8A)
- AQR (aquarius intron-binding spliceosomal factor)
- UPF2 (UPF2 regulator of nonsense mediated mRNA decay)
- DHX34 (DExH-box helicase 34)
- SMG6 (SMG6 nonsense mediated mRNA decay factor)
